Gene set: CDK1
Species: Homo sapiens
Database: Harmonizome dataset CM4AI KOLF21J CRISPRi Gene Perturbation Atlas
Description: cyclin-dependent kinase 1. The protein encoded by this gene is a member of the Ser/Thr protein kinase family. This protein is a catalytic subunit of the highly conserved protein kinase complex known as M-phase promoting factor (MPF), which is essential for G1/S and G2/M phase transitions of eukaryotic cell cycle. Mitotic cyclins stably associate with this protein and function as regulatory subunits. The kinase activity of this protein is controlled by cyclin accumulation and destruction through the cell cycle. The phosphorylation and dephosphorylation of this protein also play important regulatory roles in cell cycle control. Alternatively spliced transcript variants encoding different isoforms have been found for this gene. [provided by RefSeq, Mar 2009] (NCBI Entrez Gene Database, 983)
Set type: gene perturbation
Association: gene-gene perturbation associations by differential expression of gene A following perturbation of gene B
Measurement: gene expression by RNA-seq

Increased expression (329):
TECPR1 HTR1D KIFC3 ZSCAN23 PRRG2 TRIM23 CYP27C1 CD226 DNAAF4 SYDE1 SLC2A4 COL7A1 SULT1C2 EPDR1 SEMA3B CELSR3 CFAP46 CCL2 DIRAS1 MOB3C CA9 WDR81 GUCA1A GRM1 H4C16
H3C7 SGSM3 KASH5 ODAD4 PLP2 TENT5A C4orf36 GRIN1 MFSD1 CCNE2 VWA8 RRAD ZNF816 UNC13D NME9 NME5 ACTG2 ABCC6 GNLY ADAM32 SLC26A6 MUC1 UPK3B ALOX12 PCDHB3
IRAK2 ZNF19 MYBPHL NCF2 PNMA2 RNF41 RCSD1 FRRS1 KHDC3L KCNE3 TTPA SLC10A4 FOXL2NB CCDC33 DOK7 ZNF155 SLC37A2 BMP7 CLCN1 THSD1 WDR5B USP50 SLC25A20 SLC15A2 SLC16A3
C6orf58 LIN37 XCL1 RPE65 GNRH1 LDLRAP1 TAL2 ZNF230 ARSA C16orf89 CA4 SPN CATSPERQ NFIX BTBD6 ARC HPSE HPS6 DUSP4 C9orf43 MLN NOMO2 MASP1 NHLH1 BDKRB2
SPATA22 KCND3 MELTF PYCR3 H1-6 AKAP19 H3C6 SPDYE10 H4C9 INSYN2B PJVK ITPRID1 TAFA1 TMEM121B JAML PIERCE2 NAA80 CCN3 MYORG TEX261 HSH2D SLC22A25 CALCB FCGR2A GOLGA6L9
NXPE1 CLDN5 CCDC13 APC2 CACNA1G MLLT6 PTTG2 OR2A5 DNAI1 ECT2L TVP23A S1PR5 CGREF1 NDP MROH5 CNTN3 ZNF350 SHC4 SAMD14 OOSP1 C5 GTSF1 KTI12 DLC1 CCDC121
IAPP ZNF772 PIGV RASIP1 RAB3IL1 GSTT2B BTNL9 FAM50B SLC9B1 PABPC4L DEFB107B HSPA1L CYP2A6 TIGD3 JAKMIP1 SULT2A1 NIPAL4 HKDC1 EDA2R TTLL11 SMAD9 MCF2 MANBAL ALAD CTNS
HHIP ZNF365 MATN4 MATN3 GAL3ST4 GAL3ST2 ZNF136 MUS81 RGS8 HTR1E CDH12 CD248 USP18 CPXM1 B9D2 EEF1A2 GLDN RIN2 ABI3 CCDC71 PLA2G5 TTC22 PDE11A SMPD2 STRC
NTN5 SIGLEC15 KBTBD3 HSD17B1 TRIM54 CCDC27 CCDC184 CTC1 TEKT3 SSC5D P2RX5 GSDMB PCDHA11 PTPN22 USP35 EPHA5 SNAP91 CLN5 OPRD1 FOXO6 PRIMA1 LRRC3B ANKRD7 PSD4 USP30
WBP2NL CEBPD GABRG2 C16orf54 WDR24 TNMD NLRP12 IQSEC3 AMPD1 PYGM GREM2 TGM6 NELL1 GHR POTEJ PSORS1C2 BLOC1S3 EPO SLITRK3 PLA2G15 TULP1 MAPK12 FAM161B SYTL5 ZNF563
OLFML2A SAXO2 NUTM2G SHISA3 NABP1 BPNT2 PIAS4 TMEM169 PHF2 CCDC39 SRSF12 MAPK10 TRIM61 C19orf44 SETDB1 RANBP2 PAF1 RNF123 NUDT11 CCDC32 P2RY1 ZNF16 MYO3B NOL6 TMOD3
ANTXR2 CCDC169 DNAJA2 CTDP1 DENND1B KIRREL1 MRRF GPR158 SASS6 EMC10 PTBP1 MAGI2 IPO5 FERMT1 ZC2HC1A SENP1 LUC7L3 KCND2 ALG3 FILIP1L SLC25A12 UTP23 RBPMS NRXN1 ZNF69
RANBP6 ZCCHC14 WDR11 FHL1 GHITM CRADD HDHD2 N4BP2L2 MPV17 NLGN2 TTLL4 SSX2IP LCMT1 XPOT PRKG1 FIP1L1 ABCC5 LRRTM4 MGA HSPH1 RND3 RALGPS2 PPHLN1 CLIC4 KCTD2
EDC3 RHBDD1 TANK RANGAP1

Decreased expression (204):
PJA1, FAM76B, B3GALT6, TUBB2B, SMTN, AIM2, PLPPR1, SPIN4, ARMCX5, GZF1, RETSAT, CD83, ARL4D, RNF11, PRELID1, SHC3, LIPE, LZTS1, S1PR3, GABRQ, PLK2, BAG3, CUL7, ZSWIM3, TNRC6A,
PYDC1, WDPCP, PGBD1, BFSP1, MANEAL, CABLES2, TNS1, EML3, HSBP1L1, TOB1, RFTN1, TGFB3, DBNL, CHD5, NPR1, MSL1, TMEM25, TRMT61A, FUCA1, TXNDC11, PTGES, SUV39H1, TUBG1, HINFP, SOCS3,
REXO5, KLK10, HSPA4L, TSPYL2, ANO8, ANKRD13A, SNED1, TMOD2, PYROXD1, LYPLAL1, ANKMY1, CLDN11, PIDD1, RWDD2B, NPTXR, BBOX1, AVPI1, NPIPB12, MEIOC, PIERCE1, CITED4, ENDOG, ZNF543, IL20RB, KLHL12,
ALG6, CASKIN1, CALB2, FAM149A, LENG8, PER3, BMAL2, DHTKD1, PHIP, DPY19L1, ZFX, GALNT13, PPP1CA, ZNF367, BUB3, SOCS2, AKT2, RAB5B, MLST8, BAK1, ABCF1, RFC4, TMA16, STARD3, SLC35E1,
ATG4D, SMG9, FAM8A1, DAZL, METTL4, UBR3, LMAN2L, GRK2, NDFIP2, FZD2, N4BP3, NMB, ASTN2, ITPR1, ZNF300, FBLN1, TXNDC16, RAB9A, EEF2, TST, SLC25A21, ETV3, ZMAT2, FASTK, STIMATE,
ACAD10, H1-0, UNC5B, RBM12, C15orf61, ADAMTS8, IL1RAPL1, BBS2, C11orf65, GLYATL1, CD99L2, FAM171A2, ZNF773, PRRT3, CFTR, WRAP73, NOMO3, ZNF653, ARPIN, DNASE2, NUDT7, TEX22, FRMD8, TMT1B, PRICKLE3,
SLC25A35, PPT2, RTL8B, AJUBA, TBXAS1, MAST3, SEMA4G, DUSP5, MDGA2, STK16, ALDOA, RTL10, XAB2, GFER, RIMKLA, TBC1D2, KLHDC9, RET, PIGU, EIF3C, STK32B, GMPPA, PNMA1, CHDH, KAT5,
RPUSD1, CDC50B, TTLL6, CNOT12, HECTD1, MAPK3, BRSK2, RNF212B, RNF208, CHST10, MLXIPL, SPDYE2, NEDD9, IGSF9, MBD1, COL5A1, ENTREP3, HELB, BAX, SPPL3, SPINT2, PPP2CA, CA14, B4GALT6, PSENEN,
MT2A, EED, FGGY, GJA1
